Gene list: ERBB2_druginhibition_6_GDS2139
Species: Homo sapiens
Database: Harmonizome dataset GEO Signatures of Differentially Expressed Genes for Kinase Perturbations
Study: GDS2139
Link: http://www.ncbi.nlm.nih.gov/geo/query/acc.cgi?acc=GDS2139
Set type: kinase perturbation
Association: gene-kinase associations by differential expression of gene following perturbation of kinase
Measurement: gene expression by microarray

Increased expression (300):
RMP64, IL17RA, LAMA1, PER2, CCN2, NTSR2, CCR5, PARP8, PLA2G5, ADAM20, COQ10A, STK31, CERK, ZRSR2, SNX4, MCM9, SCNN1G, MMP9, TNFRSF1A, DUSP12, CNTROB, MYH8, NCR1, FNDC10, RBM47,
NPR1, KCNIP4, CD40, ABT1, FZD3, RASSF1, GALNT10, EEF1G, DOK5, GNAZ, MICU1, FEZ1, GRPR, CHST12, HRH3, USP53, ZNF202, TLK2, COX17, MAP6, SLCO2A1, SLC25A53, KHDRBS1, GCNT3, TOR4A,
AKIRIN2, SNAP25, ANXA2, RIT2, NKAPL, AASS, DRD3, CTLA4, CD72, MCRIP1, CDC42EP3, NFAM1, ZIC3, MEST, GK, ART4, TDO2, APAF1, GATA2, SNAI2, SOX9, AP3S2, PHYKPL, OLR1, CHCHD4,
HSF2, RAI2, ZBTB21, DDX4, TRIM16, SSNA1, TSNAXIP1, CALCRL, SLC39A13, BYSL, TRAF3IP2, ACRBP, SLC35A5, NEXMIF, ACY3, HOXA10, RAG1, KIFC1, CDH10, MTSS1, GC, SULT1C2, GFPT1, GYS2, IL15RA,
THUMPD3, MAS1, RPRD2, PRSS37, VNN1, LY6H, ARHGAP29, LRRC14, NFIA, FBXL12, MYF5, SOX6, DNAJB11, C11orf52, SPTB, RTP4, SSTR1, NR2F2, RELA, FAM120B, FAHD1, C11orf16, ST6GALNAC1, TMUB1, INPP4A,
TFPI2, PAQR4, TMOD2, ABCG8, EDN1, REM1, TXNDC11, IRGM, PREB, LARP6, AMPH, ZFP36L2, TYK2, ANKRD13A, BMP2K, CYP4A11, UTP4, CXCL12, SLC30A4, KCNJ14, SULT1B1, PCP4, CACNB4, PCDHB4, MGAT1,
SF3B4, ABCD1, FIBP, CADM3, ST6GALNAC5, HGSNAT, PRPH2, GALNTL5, TGFB2, TRAM1L1, CCDC86, NMNAT1, PKNOX2, MYMK, RAD51B, EFCAB14, HOXA1, SIX1, HTRA3, KCNAB2, SHISA2, FAM161A, HOXA4, LRRTM2, MPP3,
CCDC91, GDF10, SOAT2, EXT2, GRHL1, IGFALS, CDCP1, ATP2B2, C2CD2L, STK39, FBXO17, KLHL26, TUBA4A, SIGIRR, KCNK4, POLR3E, HLA-DMB, FCER1A, CARF, HP, CAMK2G, APOB, MBD1, RSAD2, ANGPTL1,
BTBD10, KAT7, CRIPTO, DTD2, ATAD3A, NDST2, RELB, SLC50A1, EBF2, SPATS2L, PTDSS1, ALPK3, JRK, SRPK3, ATP9B, RIOK3, CDC42SE1, FGF2, FSTL3, RNF146, NPPA, BCL2L2, MFN1, SIGLEC8, TGM2,
ADORA1, SPP1, ARL4C, GREM1, INSL5, MPO, PTGDR, RAP2B, KRT5, LDLR, VSIR, CA5B, GMPPB, ADRB1, HEATR6, PLA2G12A, ZBTB44, SYNE4, ATXN2, GIT2, LSM14A, VSNL1, C5orf22, B4GALT1, IFI44L,
ADAMTS5, SLC12A6, PNRC2, FLNB, CXCR3, IL12RB2, CASP1, CST8, EIF2AK2, SALL4, NEUROD6, GMIP, TSC22D4, CHRNB4, LPAR2, CRELD1, DPAGT1, S100A6, TBXT, DNAJB9, PCBP1, SLC39A9, RCL1, LIG3, SLC7A10,
ISL2, ZFAND2A, CAMK1D, MYOC, DHRS7B, LTK, CHCHD3, YAE1, ZNF443, ARHGAP4, MADD, RELL2, PPRC1, CD14, CEP250, SYS1, DIABLO, PTGS2, RGS7, MFAP1, UBR3, SLC9A1, RNF186, RGL1, MIOX

Decreased expression (300):
MIMS2 FARSB MMAB INO80E RPL4 ANAPC16 ZNF518B NCBP3 BRD3 CMTR2 COPS9 AHI1 MTMR7 SCN1A CRAT SUB1 UTRN DRC8 KBTBD4 MYL12A KIF23 ATOX1 ARSG POC5 PTGR2
TPMT SCN3A HOXD4 GCDH RPS3 EXOC4 ANGPTL3 TEX9 SMARCB1 WDR48 CCND1 HABP4 RAB6B CLCN2 TAF9 PNOC REPIN1 GTF2IRD1 BTF3 HEY1 ATP5MC3 PSMF1 NRM SNCAIP SOCS4
SCPEP1 NIT1 CCDC85A MYH3 ILKAP SMARCAL1 IMPA2 CRYZL1 RLIM KIF2C KDM3A RPS28 TERF2IP SETD4 WDR20 EIF3H STK24 RNASEH1 AZIN1 JADE1 RPL27A NOTUM PIP5K1C CBX1 DNAAF4
MUTYH PI4KA IQSEC1 NRF1 YJU2B RPL15 TIMM22 MAP2K5 CCN4 TP53RK GORASP1 CIB1 UCP3 UBA2 PIP5KL1 EFTUD2 E2F1 RPL9 POFUT2 RLBP1 RRN3 PIBF1 DLGAP5 SCRT1 CZIB
DUS3L PFDN5 SGSH KGD4 SNX12 MNT STRN4 PSMA1 GNMT TERF1 PSMA2 ZSWIM9 LIME1 TRUB2 LOC728392 DENND2B LRR1 CENPN SLC38A10 BTRC UQCRB CHERP CDCA4 PTGES3 RPS17
TTC13 CSGALNACT1 MRPS14 FBXW2 SEPHS1 DCAF12 RAX TMEM141 LAMC3 TEX56P OLIG2 SKA2 BRWD1 MUC5AC LRRTM1 NPRL3 RNF214 MSX1 RDH5 CERS4 MCM3 DCTN5 ATG12 ESPN TMEM135
COX6A1 HCFC1 WASHC3 WDR82 ZNF616 NACA HAAO DENND6A VPS26B RXRG DPYSL5 SKA1 FOXM1 RPLP0 ZNF574 TMUB2 ZNF275 MECOM DNMT3B DENND2D CACNA2D3 TRIM33 TUT7 STK11 EIF3E
RGL2 CHMP7 FHL5 CNPY2 SUGP1 XPA DNLZ NFYA NFIX THOC7 BRCA1 ARVCF RAF1 NICN1 DTNB HNRNPAB SIAH1 ABCD4 COMMD4 SIDT2 MGST3 DAG1 VPS37B NLK EDN3
VPS29 WBP4 IFT140 RBM4 HDAC6 DDX59 C12orf57 ASXL1 HDGFL2 VPS35L USP45 HMGB2 FNBP1 INTS1 EFCC1 MRPL38 TM7SF2 TRIO WAC BANF1 ANGPTL4 TYW1 SAP18 RAD51 ZFP64
PKP2 ZNF346 MMS19 MLPH RPL31 INCENP DNAI4 SSX2IP PDGFB SDHC RPS11 TEX11 ATPAF2 TPGS2 NMRK1 TCTN2 PASK CHN2 NT5C3B GPR153 COL4A5 CEMIP ANXA10 KATNA1 HMGXB4
WWC2 CRY1 DAB1 APPL2 RAPGEF4 ATP5IF1 LCK SLC12A5 PYGO2 FKBP1B BBC3 EN2 HOXA5 SUV39H2 WDR33 FABP2 SPPL2B PURG TOR3A PER3 VPS36 WNK2 SLC25A14 KIFAP3 HNRNPK
EIF4E2 GFRA3 TGIF2 CPN2 TGDS GPR34 NAA40 NACC2 SEC61B CDH8 EARS2 MRM3 C1orf159 RS1 NTPCR AFP STAU1 PCDHB15 RPS7 ATP4A PRXL2A CLCC1 RPLP2 COX7A2 LSS
